Gene list: CPC014 A549 24H-hy-11066-10.0
Species: Homo sapiens
Database: Enrichr library LINCS L1000 Chem Pert
Set type: genes differentially expressed after treatment with a drug or compound
Resource: https://clue.io/

Up-regulated or higher (62):
- CASP6 (caspase 6)
- DNM1L (dynamin 1L)
- NAXD (NAD(P)HX dehydratase)
- CA12 (carbonic anhydrase 12)
- LOXL1 (lysyl oxidase like 1)
- CRISP1 (cysteine rich secretory protein 1)
- HNRNPA3 (heterogeneous nuclear ribonucleoprotein A3)
- CDC40 (cell division cycle 40)
- PLPBP (pyridoxal phosphate binding protein)
- ARHGAP28 (Rho GTPase activating protein 28)
- PPIL2 (peptidylprolyl isomerase like 2)
- APRT (adenine phosphoribosyltransferase)
- PLS1 (plastin 1)
- CFAP45 (cilia and flagella associated protein 45)
- CHRDL1 (chordin like 1)
- IVD (isovaleryl-CoA dehydrogenase)
- GDF10 (growth differentiation factor 10)
- CEP83 (centrosomal protein 83)
- FERMT2 (FERM domain containing kindlin 2)
- ABI2 (abl interactor 2)
- ABL1 (ABL proto-oncogene 1, non-receptor tyrosine kinase)
- TRIM2 (tripartite motif containing 2)
- BHLHE40 (basic helix-loop-helix family member e40)
- GNL3L (G protein nucleolar 3 like)
- ARHGAP33 (Rho GTPase activating protein 33)
- ARHGAP35 (Rho GTPase activating protein 35)
- DCAF7 (DDB1 and CUL4 associated factor 7)
- ALG12 (ALG12 alpha-1,6-mannosyltransferase)
- ETV2 (ETS variant transcription factor 2)
- DTL (denticleless E3 ubiquitin protein ligase adapter)
- JPT2 (Jupiter microtubule associated homolog 2)
- CDC20 (cell division cycle 20)
- CDS2 (CDP-diacylglycerol synthase 2)
- FOXC2 (forkhead box C2)
- APOE (apolipoprotein E)
- CCDC144A (coiled-coil domain containing 144A)
- FRS2 (fibroblast growth factor receptor substrate 2)
- GSTZ1 (glutathione S-transferase zeta 1)
- ZWINT (ZW10 interacting kinetochore protein)
- NOTCH1 (notch receptor 1)
- CDK1 (cyclin dependent kinase 1)
- IFNGR1 (interferon gamma receptor 1)
- GNB5 (G protein subunit beta 5)
- ATXN10 (ataxin 10)
- AMOT (angiomotin)
- CLASP2 (cytoplasmic linker associated protein 2)
- ASCL1 (achaete-scute family bHLH transcription factor 1)
- ATN1 (atrophin 1)
- GHR (growth hormone receptor)
- STK10 (serine/threonine kinase 10)
- MSH6 (mutS homolog 6)
- EN1 (engrailed homeobox 1)
- ELP4 (elongator acetyltransferase complex subunit 4)
- ARHGEF17 (Rho guanine nucleotide exchange factor 17)
- PPP2R5D (protein phosphatase 2 regulatory subunit B'delta)
- C5 (complement C5)
- ABI3BP (ABI family member 3 binding protein)
- DENR (density regulated re-initiation and release factor)
- GTF3C1 (general transcription factor IIIC subunit 1)
- DSG2 (desmoglein 2)
- BLCAP (BLCAP apoptosis inducing factor)
- HSPA1L (heat shock protein family A (Hsp70) member 1 like)

Down-regulated or lower (71):
ACTB, ADAM5, ADCY2, ALAD, ALDH18A1, ALDH7A1, ALOX12, AP1M2, APBB2, APMAP, AQP1, ARHGEF40, ASS1, ATP6V1D, AURKA, BABAM2, BCKDK, BCL10, BICD2, CACNA1I, CD47, CD7, CDC14B, CDX1, CES3,
CLDN7, CMAS, CPOX, CRB1, CUL9, DAXX, DNAAF1, DUSP3, EED, EID1, EIF4EBP1, FAM215A, FGA, FXYD3, GDF2, GK, GRID2, H2AC8, HLA-DRA, HSPG2, IL27RA, IQCH, KAZALD1, KXD1, LAGE3,
LAMB4, MYL9, NALF2, NPAS2, OXCT1, PAFAH1B3, PGRMC1, PHC1, PPIB, PPIC, PPID, PTPN13, RBM15B, RETREG2, RFC2, SATB1, SNCA, STAMBP, STAT5B, TRIB3, TRPM3
